Set: AC-95-MU00_1uM
Species: Homo sapiens
Database: Harmonizome dataset NIBR DRUG-seq U2OS MoA Box Gene Expression Profiles
Description: Dose=1uM, Ranolazine, Sodium Channel Blockers targeting SCN5A, SCN9A (Novartis, 56959)
Link: https://pubchem.ncbi.nlm.nih.gov/compound/56959
Set type: drug perturbation
Association: gene-drug perturbation associations by differential expression of gene following drug perturbation
Measurement: gene expression by RNA-seq

Increased expression (7):
PPDPF, RPL31, TIMM8B, CDC20, FKBP1A, RPL12, PSMC3
